# GSE206400 3 V 4 NUSINERSEN MOUSE

Organism: Mus musculus
Source: Enrichr library RummaGEO DrugPerturbations 2025
Set type: genes differentially expressed after treatment with a drug or compound
Resource: https://rummageo.com/

Up-regulated or higher (300):
Adgre5, Agps, Ak4, Ampd3, Ankle1, Apcdd1, Apeh, Aplnr, Aqp4, Arap3, Arhgap11a, Arhgap5, Asf1b, Aspm, Atad2, Atp2c1, Aurka, Aurkb, Banp, Bcl6b, Bcs1l, Birc5, Brwd1, Btbd17, Bub1b,
Calr, Canx, Casp8, Ccdc190, Ccna2, Ccnb1, Ccng1, Ccpg1, Cd55, Cd93, Cdca2, Cdca7, Cdk1, Cdkn2c, Cenpa, Cenpe, Cenpf, Cenpk, Cenpm, Cenpp, Cenpq, Cep162, Cept1, Cfap119, Chek2,
Chrdl1, Cidec, Ckap2, Ckap2l, Clca2, Cldn5, Clic4, Comt, Cpsf4l, Cpxm2, Crip3, Dapp1, Dbp, Decr1, DEFB124, Dgkk, Dhx35, Dnph1, Drc2, Dtl, Duoxa1, E2f1, E2f3, Edar, Ednra,
Ednrb, Eef1g, Eef2kmt, Egfr, Ephx2, Ercc6l, Esam, Esco2, Ets1, Exoc3l, Exoc8, Fabp7, Fam174c, Fam181a, Fam89a, Fancd2, Fanci, Far1, Fignl1, Fli1, Fn3k, Foxm1, Foxq1, Fzd6, Gask1a,
Gdf11, Gins3, Gmnn, Gnai2, Gpx7, Gstt1, Gtf2e2, H2ax, Hadha, Heg1, Hmmr, Hnrnpc, Hsdl2, Hsp90b1, Hspa4, Hspa5, Hsph1, Htra3, Hyal2, Icam2, Ift80, Igdcc4, Igfbp4, Ilf2, Iqgap3,
Isyna1, Itga2, Jam2, Kif14, Kif18b, Kif22, Kif23, KIF4A, Klf2, Klhl9, Knstrn, Kntc1, Kpnb1, Lactb2, Larp4, Lef1, Lhfpl2, Lipc, Tbx1, Lman2, Lmnb1, Lmo2, Lrrc42, Lxn, Lypla1,
Mad2l1, Manf, Mcm2, Mcm3, Mcm5, Mdc1, Me2, Mesd, Mettl16, Mip, Morn2, Mro, Mrrf, Mtg2, Nampt, Ncan, Ncapd2, Ncapg2, Ncaph, Nckap5, Ncoa4, Nebl, Ngef, Nhej1, Nipsnap2,
Nos2, Nos3, Nqo2, Nudt5, Nuf2, Nup35, Nusap1, Odc1, Ostn, P4ha1, Palmd, Pbk, Pcdh12, Pclaf, Pcna, Pdia3, Pdia4, Pex13, Pex6, Phf19, Pif1, Pimreg, Pipox, Pla2g4b, Plk1,
Plpp3, Plxdc2, Pmepa1, Pnrc2, Prc1, Prcp, Prob1, Prss35, Pth1r, Ptp4a3, Pura, Racgap1, Rad51ap1, Rassf2, Rassf8, Rbm10, Rbm4, Rcc1, Rdx, Rgs5, Rhoq, Rmi2, Rmnd1, Rngtt, Rock1,
Rpe, Rpn1, Rpn2, Rrbp1, Rrm2, Scly, Selenon, Senp8, Septin10, Serpinb13, Sertad3, Sfpq, Sfxn5, Sgo1, SGO2, Sh3tc1, Shcbp1, Sipa1, Slc13a3, Slc16a1, Slc16a6, Slc16a7, Slc18b1, Slc22a8, Slc25a39,
Slc29a1, Slc38a5, Slc39a8, Slc40a1, Slco1c1, Smc2, Smc4, Snapc3, Snx9, Sorl1, Sox17, Sox18, Sox7, Spc24, Spc25, St6galnac2, Steap3, Stk16, Synm, Tcf19, Tek, Tk1, Tm6sf1, Tmem115, Tmem209,
Tmem33, Tnfaip8, Tnfsf10, Top1, Top2a, Tpx2, Tst, Tstd2, Ttk, Ttc14, Ttpa, Ube2c, Ubxn2b, Ugp2, Uhrf1, Ushbp1, Ust, Vcam1, Vldlr, Vsir, Wee1, Wnt7a, Xpo1, Rad51, Yipf5

Down-regulated or lower (223):
Flot2, Abtb1, Hk2, Epn1, Garnl3, Med9, Cpe, Maco1, Lrrc3b, Bspry, Grin2c, Git1, Flnb, Npas2, Prodh, Fnbp4, Asphd2, Glul, Odf4, Med24, Klf15, Rbfa, Epc1, Slc2a1, Usp2,
Eif3f, Gjb6, Ralgps1, Plekhf1, Zkscan5, Lfng, Capn2, Agt, Trpm5, Hs3st5, Lrif1, Dgkz, Grk3, Mtnr1b, Hypk, Sirt1, Rilp, Acot11, Fam107a, Dnajb4, Cracdl, Sdc4, Wasf3, Gnl2, Bap1,
Aldoc, Arhgef28, Kdm3a, Polm, Ipo9, Pgm1, Rbm5, Atp13a4, Skor1, Pou6f1, Tbcd, Arglu1, Spsb3, Sgms1, Tk2, Depp1, Cnot10, Ppp1r3f, Arrdc1, Plekhm2, Rtbdn, Atxn7l2, Gramd2a, Zkscan2, Rpap3,
Tmem82, Dffb, Ldb1, Zmiz2, Hspb1, Inpp5k, Slc9a1, Eif4b, Smim36, Ybx1, Dlgap3, Btbd10, Tsc22d3, Nt5c2, Ofd1, Cdc14b, Dao, Nudt9, Btf3l4, Kcnk1, Gbx1, Ap1ar, Myo5b, Pdgfra, Ttyh3,
Selenop, Slc25a34, Mtmr14, Chst2, Chrm1, Kctd13, Asic4, Tekt4, Ndrg2, Wnt3a, Mical2, Iffo2, Parp8, Zfp821, Eef2k, Emc8, Sfxn2, Spon1, Eva1a, Lrtm2, Tapt1, Slc26a9, Ttyh1, Kifc2, Brd2,
C1qa, Insr, Per2, Ptprj, Sds, Whamm, Dlgap1, Sfpq, Zfp90, Smox, Per1, Tktl1, Cbs, Phka1, Map4, Begain, Nkx6-3, Cry2, Fkbp5, Raf1, Igfbp3, Farp1, Sult1a1, Cirbp, Inpp5a,
Ralgds, Cables1, Ajap1, Aldh6a1, Itih3, Lin28b, Nell2, Mbd1, Gbx2, Actr3b, Mras, Pmaip1, Rbm3, Alg10, Spire1, Dmbx1, Lmo3, Znrf1, Slc6a1, Zhx3, Map3k6, Gatad2b, Pla2g3, Ptbp2, Mettl13,
Cspg4, Arih2, Mapk4, Fgfr3, Pik3r2, Mfsd2a, Psma1, Dnajc16, Zfp46, Frat2, Ehmt2, Cacfd1, Prkcg, Ubp1, Frmpd1, Dlx1, Dvl1, Xpo6, Mertk, Cacna1h, Ighmbp2, Kcnt1, Timp4, Plekha5, Tmem52,
Trappc10, Elac1, Acr, Wipi2, Rasl11a, Hif3a, Htra1, Thra, Paqr8, Dpf1, Slc27a1, B3galt2, Phyhd1, Ctnnbip1, Tfr2, Kcna5, Ebf1, Tgfbrap1, Paxx, Cdkl3, Reps1, Dio2, Zscan21

Study: GSE206400
